# Isoeugenol-1560 mg/kg in CMC-Rat-Kidney-3d

Organism: Rattus norvegicus
Source: Enrichr library DrugMatrix
Set type: genes differentially expressed in rat or human cells and tissues after a compound
Resource: https://ntp.niehs.nih.gov/drugmatrix/

Up-regulated or higher (299):
Abcc4, Abtb2, Acaa1b, Acaa2, Acadm, Acox1, Acsl1, Acta2, Adamts1, Adh1c, Adhfe1, Adora3, Adtrp, Agtrap, Aifm1, Akr1b15, Akr7a3, Anp32a, Anp32e, Anxa1, Apoo, Atf3, Atp5f1a, Atp5f1c, Baat,
Bag3, Banf1, Barhl1, Bdh2, Brd2, Btg2, Bzw1, C18h18orf32, Canx, Cbs, Ccl20, Ccn2, Ccnc, Ccnl1, Cd63, Ceacam9, Cebpd, Chd1l, Chka, Chst10, Ciapin1, Cipc, Cldn3, Cldn7, Cotl1,
Cox5a, Cpeb4, Cpq, Crem, Cryab, Csad, Csrp1, Cth, Ctsc, Ctsd, Ctsh, Ctsl, Cul3, Cxcl10, Cxcl11, Cyb5a, Cyp1a1, Cyp2e1, Dab2ip, Dcxr, Decr1, Degs1, Depp1, Dmgdh, Dnajb9,
Dusp2, Dusp5, Dusp8, Echs1, Eci3, Ednrb, Eef1b2, Egr1, Egr2, Ehhadh, Emc3, Epb41l5, Ephx1, Eps8, Ethe1, Etnk1, Ets2, F3, Fam20c, Fgf1, Fgl2, Fos, Fth1, G6pc1, Gadd45a,
Gclc, Gdf15, Gdi2, Gem, Gldc, Glod5, Glul, Glyatl2, Gnmt, Gpha2, Gpx2, Grhpr, Gsta2, Gstm1, Gsta3, Gstp1, Gstt3, Hadh, Hadhb, Herpud1, Hibadh, Hmgcr, Hmox1, Hnrnpf, Hspa5, Hspa8,
Iah1, Ier2, Ifrd1, Igfbp3, Il33, Inhbe, Inpp5b, Itprid2, Jun, Junb, Kcna2, Klf4, Klf6, Klf9, Klk1b3, Kmo, Lage3, Ldhb, Ldlr, LOC120102456, Lrrfip1, Macrod1, Mag, Manba, Manf,
Mapk14, Mcl1, Mgll, Mgst1, Mif, Minpp1, Mmp2, Mpc1, Msmo1, Msrb1, Nat8f3, Ndel1, Ndrg1, Ninj1, Nit1, Nlgn2, Nptxr, Nr0b2, Nr1h4, Olig1, Olr1, Osgin1, P4hb, Pabir1, Pah,
Palm2akap2, Papolb, Pawr, Pbld1, Pcbp1, Pck1, Pdk2, Pdk4, Pdzk1ip1, Pecr, Peli1, Per1, Perp, Pex11a, Pgap6, Pgrmc1, Pip4k2c, Plac8, Plau, Plekha1, Plekhb2, Pmvk, Pnrc1, Pold4, Popdc2,
Ppcs, Ppm1b, Prdx1, Prpsap2, Prxl2b, Psat1, Psme3, Ptgds, Pth2r, Pxmp4, Pyroxd2, Rab29, Rab5if, Rarres2, Rassf1, Rbp1, Rdh16, Retsat, Rhoa, Rida, Rin2, Ripk4, Rmdn3, Rnf181, Rnf5,
Rpp14, Rps11, Rps17, Rps3a, Rraga, Rrp7a, RT1-Da, S100b, Sap30bp, Scn4a, Sdcbp, Sdhd, Selenbp1, Selenop, Serp1, Sik1, Slc17a5, Slc20a1, Slc22a12, Slc22a5, Slc25a10, Slc25a25, Slc25a33, Slc27a2, Slc2a2,
Slc37a4, Slc38a3, Slc3a2, Slc4a4, Slc6a13, Slc6a8, Slc7a12, Slc7a9, Smad5, Smagp, Smim14, Srrm2, Srxn1, Stat3, Stradb, Suclg1, Syvn1, Tacr1, Tff3, Tgif1, Tln2, Tmbim6, Tmem150a, Tmem205, Tmem252,
Tnfrsf12a, Tpm4, Trib1, Tsc22d1, Tsc22d3, Tsku, Tst, Txnip, Ube2b, Ubqln1, Ugdh, UGT1A6, Uso1, Usp2, Uxt, Vmp1, Vnn1, Vps51, Wdr83os, Xpo1, Zfp354a, Zfp36, Zfp36l1

Down-regulated or lower (301):
Mdh2, Sult1a1, Sptlc1, Lamp1, Gchfr, Baz1b, Pnrc2, Ankrd10, Yipf5, Pcolce, Mgat4b, Pttg1ip, Cdc50a, Plcg1, Plpp6, Vdac2, Atp5mc1, Rbbp6, Wdr13, Gatm, Ndufs2, Ibsp, Zdhhc4, Col6a3, Psmc1,
Stmn1, Rpl12, C1h11orf58, Ndufb5, Calml4, Pon2, Bsg, Nedd4, Ehd1, C5h1orf210, Slco1a1, Mgp, Hnrnpm, Cops4, Col4a5, Pccb, Kank1, Acsm2, Tmem50a, Micos10, Pklr, Rwdd4, Sparc, Pitpnb, Arl6,
Nek7, Oplah, Mrps33, S100a4, Cox7b, Rbis, Sub1, C1qbp, Rpl21, Tceal9, Emc10, Cdkn2c, Lgals3bp, Zfp219, Pcca, Acadl, Haus4, Ip6k1, RGD1561181, Arf4, Zfp91, Ltbp4, Tmpo, Psme1, Ola1,
Ppif, Ltap1, Nme2, Pdia3, Prdx2, Ndufb8, Sumo3, Gabarap, Nid2, Sdf4, Gbe1, Uqcrc2, Eln, Tmem134, Clp1, Rpl10, Ivns1abp, Prc1, Cops9, Slc22a18, Epcam, Mxd4, Gucy1b2, Gfm1, Arl2bp,
Ints14, Cyp4a8, Son, Macroh2a1, Sostdc1, Atp6v0b, Use1, Polr2f, Tmed9, Rps15, Enpep, Crtap, Acot9, Tcp1, Calm3, Vdac3, Apoe, Park7, Cbx6, Odc1, Dpp4, Dusp7, Osbpl9, Tspan3, Espn,
Nudt7, Ranbp1, Akt1, Uba2, Tspan12, Commd8, Cavin3, Atp5pb, Cr1l, Churc1, Samm50, Slc22a1, Ldhal1, Capn1, Umod, Tmed7, Trim35, Id3, Rps6, Defb1, Rps20, Sft2d2, Hsbp1, Urod, Nherf1,
Eif4g2, Cnppd1, Aldh6a1, Ephx2, Ndufa5, Uqcrh, Nudt4, Mat2b, Rab11a, Mrfap1, Xpo7, Tubb4b, Akr1b1, Nedd8, Plbd2, Mrpl28, Eef2, Ndufb11, Mpnd, Slc25a4, Anxa5, Laptm4b, Hbs1l, Ndufb7, Ap2m1,
Tubb5, LOC103690178, Lamtor1, Cdhr5, Smim7, Fam32a, Lrp2, Map4k3, Calm2, Tgm2, Mrpl42, Anapc5, Rap1gap, Pacc1, Ndufa10l1, Dis3l, Msl2, Cstb, Atp5mf, C5h1orf174, Rps8, Atp6ap2, Sptbn1, Rpl6, Adss2,
Ssr2, Tsen34, Cxcl12, Marcks, Snw1, Fahd2a, Egf, Phb2, Cdipt, Nnt, Rrm1, Actl6a, Itm2c, Ybx3, Prph, Dnpep, Ybx1, Anpep, Abhd14b, Hspe1, Ppp1r1a, Galnt11, Clcnka, Ankrd13c, Ddc,
Tnc, Nomo1, Igfbp5, Aadat, Rpl39, Sult1c2a, Psmb3, Slc6a18, Immt, Acot13, Hipk1, Slc22a2, Calb1, Cela1, Tns1, Comt, Fbln5, Vim, Fxyd2, Stt3b, Clta, Swi5, Slc19a1, Gpx3, Cxxc5,
Sae1, Selenof, Hspa4, Cycs, Alas2, Tagln2, Rpsa, Upb1, Pgk1, Lzts2, Akr1a1, Atp5mc3, Hsd11b2, Ndufb10, Fgf9, Atp1b1, Rnaset2, Pmpca, Lactb2, Tln1, Ptcd3, Cisd1, Nrep, Tgoln2, Hnrnpk,
Mavs, Cwc27, Glmp, Pts, Bri3, Cfl1, Cx3cl1, Rps19, Dmac1, Pgam1, Bkgd, Ankmy2, Col6a1, C13h1orf116, Hao2, HIST1H4B, Maf, Psph, Oser1, Psmd2, LOC100910973, Atp5po, Ccdc47, Ccdc28a, Dhrs11,
Slco1a8
